# DNAJC8

Organism: Homo sapiens
Source: Harmonizome dataset CM4AI KOLF21J CRISPRi Gene Perturbation Atlas
Set type: gene perturbation
Association: gene-gene perturbation associations by differential expression of gene A following perturbation of gene B
Measurement: gene expression by RNA-seq

DnaJ (Hsp40) homolog, subfamily C, member 8.  (NCBI Entrez Gene Database, 22826)

Increased expression (267):
ACR, BTBD19, TBXA2R, EBI3, TEX12, THEM6, TRPV3, CRHR1, SFPQ, CYP2A13, HEATR3, GNLY, CYP2C18, POTEI, MYO7A, CCR6, CCDC13, AKAP3, KLHDC8A, CPB2, PTGER2, ODAD1, BCL2L10, TMEM82, PCDH17,
ARL11, GPR146, ADAMTS9, ATP10B, AKR7L, KLRK1, CR1, SMIM5, DUXB, RP1L1, CES3, SPDYE11, PDILT, HLF, DLX4, CRIP1, LRRD1, SLC5A7, PDE6A, AKR1C2, FOXA1, TCAF2, TPSD1, KHDC3L, SFTPB,
SPRR1B, BIRC3, POSTN, KCNJ1, TRPV6, REN, C11orf86, GIMAP4, OR2AJ1, C11orf87, SERPINE3, PGBDF, EDDM3A, UNC13C, SLC30A4, MYOM3, GIMAP2, ADAMTSL2, THSD8, AVPR1A, ST6GALNAC2, BEND5, AANAT, TMPRSS6, TMEM263,
TTR, GC, DOK7, LY6H, KCND3, ZAR1, ELFN2, HDGFL3, PRR20G, FAM237A, TMDD1, LINC02798, SMIM45, IHO1, CBY2, GARIN1A, TENT5C, ALPG, ACP3, ABCA9, GATA1, GATA4, MYH15, TLR8, NHLRC1,
OR2AT4, SCPPPQ1, ARF4, IRF4, IRF5, C1orf87, PRB4, COX7A1, CCR7, CCR8, CDKN2C, CLEC6A, SLC22A8, HNF1B, MMD2, GDF7, OPN4, C7, MS4A13, ATP2B3, CACNG2, S100B, PLCXD3, POTEJ, PCDHGB2,
TBC1D10C, TMEM132E, CSNK1G2, DNAJB13, MR1, CERKL, CPSF4L, SCML4, LCN1, GOLGA6D, HGFAC, CPO, CMPK2, MGAT5B, POU3F3, ACKR1, SUN3, NTSR2, KIF4B, PRSS51, SCGB1A1, HSPB9, SMYD1, FAM177B, AHCTF1,
EPHA2, AMN, PTHLH, DAW1, NBPF20, DYNC1I1, FAM151A, ETV3L, SMPD1, SRD5A2, PDK1, TG, PRR35, TAF7L, ENTPD3, COX7B2, OR2L3, MUC16, CHI3L2, RAD9B, ANKS4B, TMEM31, KLK4, SPATA9, GALNTL5,
MYL3, MYO16, LGALS4, OR4D9, CLCNKB, PTCHD4, ATP6V0D2, LANCL3, LKAAEAR1, SPDEF, PODN, LDHC, BSDC1, NR4A3, CSNK2A3, STEAP4, GPAT2, TAS2R19, ATOH7, GNRHR, APOL6, CFAP221, AQP1, ANKRD2, S100A5,
SLC28A1, MLC1, DMRTC1, IL10RA, DUOXA1, VTCN1, MMP3, CCDC40, TJP1, THBS2, CASZ1, KLK6, RGL4, DPPA3, NR1I2, CTNNA2, DENND1C, PCNP, NXNL2, TUBB2A, PMVK, UNK, ULBP3, CXCL13, ROBO2,
DAP3, NCBP2AS2, ZNF441, IL17RE, RMDN3, EEF1A2, RAB5C, HESX1, SF3B1, MCF2L, MYL12A, GSPT2, SERTAD1, SPAG9, CTDSP2, CHGA, MARCKS, PPM1B, POLR2J, MDM2, KCNG1, ASCC3, FNDC3A, MMAB, B4GAT1-DT,
PLK2, DEF8, ZNF577, ARMCX4, SLC5A12, ZBED5, UBA6, ETV1, PLEKHJ1, PEDS1, KCNQ4, ICMT, ZNF529, ZNF846, LHX4, MFN2, SLC30A7

Decreased expression (139):
SHISA5, H2BC10, APOBEC3G, DNAJC8, FRMPD2, MBD2, PGK1, NRG4, H2BC8, ATG9B, COL16A1, IQCK, HSD3B7, KDM6B, LMO1, H2BC7, ZSCAN22, FLNC, PRCD, SETD3, FAM161A, IL18R1, ATP1A3, ATP8B4, ZEB2,
SPNS2, PCYOX1, ZSCAN5A, QRICH2, DUSP9, CCER2, CIAO3, H1-3, H4C1, TAFAZZIN, H4C11, INSYN1, CIMAP1D, C4orf50, WIPF1, PET100, PTPRR, NAGPA, FAM178B, CDK6, MYH11, ZAN, ZNF865, CNTFR, TMSB15C,
KCNK13, TTC36, AVPI1, CTNND2, CCDC181, SCT, AQP4, PIH1D2, CST6, APBA1, IGFBP3, GLB1L2, VSTM1, VPS13A, PTCH2, GOLGA8H, SAR1A, CDC42EP4, CLCNKA, LAMP5, PHOX2A, FLRT1, WNT3, SLC7A3, DEPDC1,
HSPD1, GNL3L, ATP13A2, LGI2, ADSL, PPHLN1, RFFL, CRYZL1, H2AC20, EXD3, SUCLG1, GPM6B, FABP5, DLG3, SLC22A23, RBPMS2, MARCHF10, PPM1M, DDR2, TUBG2, FSBP, SYNGR1, RAB20, BUB1B-PAK6, PALS2,
ZNF384, CNGA4, SGCZ, RABGAP1, OARD1, EFTUD2, WASF3, MYO5B, INTS6L, FASTKD3, ZWILCH, DAPK1, SACK1B, LARP6, SLC35E2B, MTBP, FMNL1, ZNF319, FKBP5, SKIL, SLC27A5, GALR1, TMEM222, NR1D2, CETN2,
FOXO6, NRBF2, SLC25A10, ACADVL, PARP12, TSTD1, WRAP73, USP42, PIN1, PAQR9, DUSP22, CRYBG3, TRIM16, WDR76
